MIR222_KD_GDS4054_456_human_MCF7 breast cancer cells (fulvestrant-resistant)
Homo sapiens, Harmonizome dataset GEO Signatures of Differentially Expressed Genes for Gene Perturbations

Study: GDS4054
Link: http://www.ncbi.nlm.nih.gov/geo/query/acc.cgi?acc=GDS4054
Set type: gene perturbation
Association: gene-gene associations by differential expression of gene A following perturbation of gene B
Measurement: gene expression by microarray

Increased expression (276):
ITIH1, PLVAP, FOXK2, UBL5, SPHKAP, FAM47C, TMEM39A, VOPP1, MCM3, LOC440704, SERPINA4, LOC100507501, MMP1, KPNA6, KCNN2, KLHL32, PAX8-AS1, MCF2L2, ALG6, PSMA5, S100Z, GNPNAT1, LINC00862, GCN1, WNT11,
STEAP1, TBXT, GNG8, CTNNA1, LINC00427, TMEM72-AS1, PGK2, MTMR10, MIR4500HG, LOC101929073, WDR83, DEGS1, EGLN1, MTDH, RUBCN, TPH2, CCN4, SRMS, TMEM41A, TAS2R7, GYPA, DUOX2, FAM161B, ERN1, POU5F1B,
CPEB2-DT, DRC4, ZNF439, TEKT4P2, CHRNB4, LOC645485, ANKRD45, DNASE2, GSK3B, LOC100507250, ZNF524, ATG12, BAP1, IL17RC, SPATA42, NDUFAF1, RRS1-DT, NEU2, MPEG1, LOC101928519, ALDH4A1, RFPL1, LOC340017, LOC100130476, LOC101927159,
TMEM198, BRINP3-DT, LOC100996342, NCK1, DPPA3, F9, LINC00564, LOC286149, F11, LOC285628, DMBX1, SIX3-AS1, RPL17, LINC01449, TIMM23, CDH5, EDF1, ARMCX2, TRH, EN1, CD72, SH3RF3-AS1, ELFN2, LOC101928995, SOD1,
LOC101928710, TRIM14, KRTAP10-12, LOC100268168, OPRPN, MYH9, H2AC18, PLCG1, GLI3, TPK1, FLJ20518, SLF1, EXOSC4, KANSL1, RHOF, RHO, MYO1E, SLC17A3, UBA5, PARK7, LRCH2, MSTN, NDUFB7, GOLGA3, SERPINB11,
ZNF883, YPEL4, NUMBL, GIMAP7, DLX6-AS1, POLN, UCHL3, SNX2, PRPS1L1, GPR82, HAUS1, OVAAL, SAT1, SMR3B, WNT7A, LOC101927314, PHF11, MIR100HG, TUBGCP5, TAS1R2, MNAT1, ADAMTS9-AS1, LACTB, DCTPP1, LINC02871,
SART1, KITLG, GNG5, WDR89, NOL6, ZDHHC14, TCAM1P, LOC102723927, UBP1, LOC101928283, FANCL, LOC285389, ST6GALNAC1, DTWD2, NPY5R, CRTAM, CHGA, LCT, LOC101928886, ATP6V0B, UBE2E2-DT, ATPSCKMT, LOC100506526, AK2, PARVA,
ASGR2, SEMG2, CSN2, SMAP1, PKHD1L1, RPL13, CS, ETNPPL, NAPEPLD, C2CD2, LINC00877, PRM3, MYBPC3, LRRC34, ZNF157, LINC01487, TNNC2, INSL6, ERVMER61-1, DNTTIP2, LOC100422212, FMO4, LINC00347, CD69, GADL1,
OR2L13, ADRA1B, TRIM67, XPOT, NAT8B, CDH17, NGRN, LOC338694, LOC101928443, HOXD4, OR2W3, VN1R2, LOC101929473, NAT8, SCAMP2, SLC24A3, LOC101929268, P2RY13, CRYGA, CISD1, TJP1, LUZP2, OR10A5, GCG, LINC00612,
LINC00314, NLRP11, FOXB1, IDH3B, CAPSL, UBTD2, PABPC4, LOC100131508, CHMP3, LOXHD1, IL19, NXPH1, SLC12A9, KCNK17, LINC00567, PVRIG, VPS26C, LOC101927124, HIPK1, NEXN-AS1, LINC00901, CLDN8, LDHAL6A, KCNH8, NCAM2,
TSGA13, TMEM8B, IGSF21, UNC5D, IL12A-AS1, HSPB1, LOC643549, LAD1, TMEM52B, TTC29, PPP6R3, DZIP1, LOC285957, MCOLN1, ZNF839, ANKRD7, LINC00102, ACTL7B, ADD3, TAC1, NOC3L, BTG3, TBC1D19, SDF2, LINC01220,
LINC01360

Decreased expression (198):
ADAD2, ADAP1, ADCK1, ARF6, ARHGAP5-AS1, ASH1L, ATG4A, CAMK2N2, CAMTA1, CAPN7, CAST, CBX3P2, CCNA2, CCT7, CD151, CD177, CD276, CEP170B, CHRM1, CHRM5, CNGB1, COL6A6, COPS5, CPNE3, CRB1,
CRH, CRISP3, CYP51A1-AS1, DAOA-AS1, DEFB4A, DIS3, EAPP, EGFEM1P, ELOA-AS1, EPS8L3, ETFB, EXOSC7, FAM107B, FAM20B, FASTKD1, FAT1, FITM2, FLG2, FLJ34521, FSD2, FYTTD1, GAFA3, GALNTL6, GAPT, GDF10,
GPR135, GPR180, GPRC5C, GRK7, GZMB, HADHAP1, HAP1, HAS3, HOXC5, HTRA4, HTT, IAPP, ICAM5, IFNA1, IL38, ILF3, IPO5, ITIH5, IYD, IZUMO2, KCNH1, KERA, KIAA0509, KL, KMT2C,
KMT5A, KRTAP3-2, LARP4B, LHX8, LINC00358, LINC00445, LINC00475, LINC00485, LINC00682, LINC00853, LINC01490, LOC100132891, LOC100288911, LOC100505501, LOC100506258, LOC100506974, LOC101927282, LOC101927406, LOC101927592, LOC101928052, LOC101928335, LOC101928847, LOC101928989, LOC101929586, LOC440346,
LOC646934, LOC728114, LOC729887, LRATD2, LYRM9, MCU, MEAK7, MEF2A, MFSD1, MGARP, MGAT4B, MICU3, MIR155HG, MOGAT3, MRAP2, MRPS22, MSL3, MYLIP, MYO9B, NBPF10, NCKAP5, NDUFB2, NNT-AS1, NT5C3A, OR4D2,
OR6B1, PCGF3, PDHA2, PDZD11, PEX16, PIK3R3, PJVK, PLA2G2E, PLD5, PLIN4, PMS2P2, PPL, PPTC7, PRKRIP1, PRPS2, PSORS1C3, PTH, PTPN3, PTX3, RAG2, RASSF7, RBL2, RBM15, RDX, RNF139,
RNF217-AS1, RNF41, RP9, RPS16, SAGE1, SAXO2, SCGB2A2, SDHAF3, SERPINB8, SETD7, SHOC2, SIAH3, SIGLEC17P, SLC35A4, SLC47A1, SRC, STARD13-AS, STK10, STMN4, SUMO2, SZRD1, TARP, TENM2, TFF1, TH,
TMEM14B, TMEM238, TMEM256, TMEM54, TMEM98, TOMM34, TRBV25-1, TRMT112, TRNT1, TRPM4, TSPYL6, TUBB6, TXNDC15, UBA52, UGT2A3, UMODL1, WDR86-AS1, ZFP14, ZNF398, ZNF416, ZNF780B, ZNF90, ZSCAN16
